Gene set: CPC020 HT29 6H-BRD-A93393712-10.0
Species: Homo sapiens
Database: Enrichr library LINCS L1000 Chem Pert
Set type: genes differentially expressed after treatment with a drug or compound
Resource: https://clue.io/

Up-regulated or higher (79):
- RBFOX1 (RNA binding fox-1 homolog 1)
- INVS (inversin)
- ANKRD12 (ankyrin repeat domain 12)
- C6orf62 (chromosome 6 open reading frame 62)
- GJB5 (gap junction protein beta 5)
- ICAM3 (intercellular adhesion molecule 3)
- CAPRIN1 (cell cycle associated protein 1)
- AASS (aminoadipate-semialdehyde synthase)
- RNF34 (ring finger protein 34)
- CEP97 (centrosomal protein 97)
- CLN3 (CLN3 lysosomal/endosomal transmembrane protein, battenin)
- PMP22 (peripheral myelin protein 22)
- HLTF (helicase like transcription factor)
- PMM2 (phosphomannomutase 2)
- CDHR1 (cadherin related family member 1)
- ZNF839 (zinc finger protein 839)
- ZNRF4 (zinc and ring finger 4)
- AP1M2 (adaptor related protein complex 1 subunit mu 2)
- ZNF84 (zinc finger protein 84)
- LYRM1 (LYR motif containing 1)
- C11ORF48
- ITGB3 (integrin subunit beta 3)
- AMZ2 (archaelysin family metallopeptidase 2)
- HEBP1 (heme binding protein 1)
- ZZZ3 (zinc finger ZZ-type containing 3)
- SMC1A (structural maintenance of chromosomes 1A)
- H2AC11 (H2A clustered histone 11)
- HGFAC (HGF activator)
- BSPRY (B-box and SPRY domain containing)
- PMPCA (peptidase, mitochondrial processing subunit alpha)
- PNLIPRP2 (pancreatic lipase related protein 2 (gene/pseudogene))
- SNX3 (sorting nexin 3)
- AHSA1 (activator of HSP90 ATPase activity 1)
- ERLIN1 (ER lipid raft associated 1)
- ST3GAL6 (ST3 beta-galactoside alpha-2,3-sialyltransferase 6)
- UTP25 (UTP25 small subunit processome component)
- NPBWR2 (neuropeptides B and W receptor 2)
- POLR1HASP (POLR1H antisense, pseudogene)
- CAPZA2 (capping actin protein of muscle Z-line subunit alpha 2)
- EP300 (EP300 lysine acetyltransferase)
- HSPH1 (heat shock protein family H (Hsp110) member 1)
- ALDOB (aldolase, fructose-bisphosphate B)
- APOE (apolipoprotein E)
- AMT (aminomethyltransferase)
- APBB2 (amyloid beta precursor protein binding family B member 2)
- PTK2B (protein tyrosine kinase 2 beta)
- ZNF586 (zinc finger protein 586)
- SMARCD2 (SWI/SNF related BAF chromatin remodeling complex subunit D2)
- FN1 (fibronectin 1)
- BAZ2A (bromodomain adjacent to zinc finger domain 2A)
- NR2F6 (nuclear receptor subfamily 2 group F member 6)
- COPZ2 (coat protein complex I subunit zeta 2)
- MELK (maternal embryonic leucine zipper kinase)
- ATF7IP2 (activating transcription factor 7 interacting protein 2)
- ACTG1 (actin gamma 1)
- RHOV (ras homolog family member V)
- SZRD1 (SUZ RNA binding domain containing 1)
- CD81 (CD81 molecule)
- SH3BP5 (SH3 domain binding protein 5)
- JPT2 (Jupiter microtubule associated homolog 2)
- CYTH1 (cytohesin 1)
- RARB (retinoic acid receptor beta)
- ZNF93 (zinc finger protein 93)
- DDX60 (DExD/H-box helicase 60)
- HSP90B1 (heat shock protein 90 beta family member 1)
- ABCA4 (ATP binding cassette subfamily A member 4)
- HLF (HLF transcription factor, PAR bZIP family member)
- POLD4 (DNA polymerase delta 4, accessory subunit)
- ZZEF1 (zinc finger ZZ-type and EF-hand domain containing 1)
- ESR1 (estrogen receptor 1)
- PHGDH (phosphoglycerate dehydrogenase)
- NREP (neuronal regeneration related protein)
- SYNGR3 (synaptogyrin 3)
- EPS8 (EGFR pathway substrate 8, signaling adaptor)
- FAM149B1 (family with sequence similarity 149 member B1)
- APEH (acylaminoacyl-peptide hydrolase)
- DLEC1 (DLEC1 cilia and flagella associated protein)
- IGHM (immunoglobulin heavy constant mu)
- DICER1 (dicer 1, ribonuclease III)

Down-regulated or lower (47):
TGFB2 MAP3K11 MIIP ZWILCH ZSCAN18 ZNF79 CCNC ZNHIT3 CAV1 ALDH9A1 LDHA TMCO1 PTPRC NQO2 SPAG7 SYNRG BEX4 BAIAP2 DNPEP ZSCAN5A CAMK2B NOS3 ALDOA TP53BP1 MTCL1
ABCE1 CHML ZNHIT6 NR2E3 INF2 HLA-DRA PVR LOC220594 AURKA OTUB1 EYA2 TMEM230 PPP1R14B CUL5 LHFPL6 CLEC1B ZNF512B ATP2B1 CDC5L TM4SF1 PVALB BBIP1
